erastin
Homo sapiens, DSigDB

Evidence: expression signature from Connectivity Map microarrays

Up in MCF7 cells (7):
NUPR1, DDIT4, CHAC1, SLC7A11, DDIT3, CYP1A1, GDF15

Up in PC3 cells (6):
- CHAC1 (ChaC glutathione specific gamma-glutamylcyclotransferase 1)
- HMOX1 (heme oxygenase 1)
- DDIT4 (DNA damage inducible transcript 4)
- TRIB3 (tribbles pseudokinase 3)
- SLC30A1 (solute carrier family 30 member 1)
- NUPR1 (nuclear protein 1, transcriptional regulator)
